LJP006 PC3 24H-PI-103-1.11
Homo sapiens, Enrichr library LINCS L1000 Chem Pert

Set type: genes differentially expressed after treatment with a drug or compound
Resource: https://clue.io/

Up-regulated or higher (168):
FSTL1, SNHG32, SLC2A10, CD55, BSG, ABCC3, ADGRG6, THBS1, SLC1A1, ZBED2, RTN2, GSN, SMAD3, ITGB4, F2R, RNASET2, LXN, TXNIP, MEF2C, PDLIM5, PLAAT3, PLSCR4, SAT1, CYBRD1, TIMP3,
PDK4, ANXA4, ANKRD10, ZFPM2, BAZ2B, MLPH, IRS1, FUCA1, GAA, TBC1D8, FEZ2, CDKN1B, SCGB2A2, LEPR, KLK11, SOX4, PBXIP1, KRT8, KRT7, COL9A2, TRIB1, PDGFD, SELENOP, LGALS8, MTUS1,
CITED2, AMOTL2, ITM2A, ERBB2, ERBB3, AHR, DUSP4, PRSS23, GABARAPL1, NUAK1, CHGB, COL5A2, SLC25A6, CST1, LGALS3, SPRY1, ASMTL, SLC38A2, ST6GALNAC2, OXTR, DEPP1, MAN1C1, LETMD1, NOP53, GADD45B,
GAS1, CRIM1, BHLHE41, ETV1, ALDH3B1, YIPF3, EIF4B, YPEL5, RGS5, STON1, CTSH, CDK5RAP3, ALDH1A1, ATP9A, LAMB2, IDS, SPRED2, ENPP1, TNS3, PPL, STOM, TM4SF1, YBX3, FN1, MFAP5,
CALCOCO1, CCN2, CEACAM6, HSD17B11, KRT23, KRT19, ZSCAN18, LRP5, BCL6, DAPK1, TRAPPC6A, S100P, DNAJB4, GNAS, SGK1, QPCT, H2BC5, ANXA1, TSPAN31, AGR2, RBKS, NEDD9, NET1, MGP, IRS2,
ADGRF5, PDGFC, IGBP1, RAPGEF2, CAMK2N1, TFPI2, NEAT1, MVP, CPS1, ITGB5, GSTM2, SERINC3, BCAM, TMEM135, PNRC1, SERPINE1, TMPRSS3, SQSTM1, FOXO4, CCPG1, JUP, APOD, H2AC6, DUSP6, PIK3C2B,
TFF1, CAV2, P4HTM, KRT18, ETHE1, BEX3, IGFBP7, BASP1, NFIB, HLA-E, OGT, F2RL1, CCNG2, THBS2, TPP1, CCN1, TFPI, SPATA20

Down-regulated or lower (86):
- DTL (denticleless E3 ubiquitin protein ligase adapter)
- CXCL1 (C-X-C motif chemokine ligand 1)
- PBK (PDZ binding kinase)
- RFC3 (replication factor C subunit 3)
- CCNA2 (cyclin A2)
- PPIF (peptidylprolyl isomerase F)
- KRT5 (keratin 5)
- FXYD6 (FXYD domain containing ion transport regulator 6)
- LBP (lipopolysaccharide binding protein)
- MAD2L1 (mitotic arrest deficient 2 like 1)
- CASP1 (caspase 1)
- DBI (diazepam binding inhibitor, acyl-CoA binding protein)
- MCM10 (minichromosome maintenance 10 replication initiation factor)
- BNIP3 (BCL2 interacting protein 3)
- POLE2 (DNA polymerase epsilon 2, accessory subunit)
- CSTA (cystatin A)
- MYBL1 (MYB proto-oncogene like 1)
- HBB (hemoglobin subunit beta)
- CDC45 (cell division cycle 45)
- ATAD2 (ATPase family AAA domain containing 2)
- CHEK1 (checkpoint kinase 1)
- SFN (stratifin)
- FANCI (FA complementation group I)
- HSPA14 (heat shock protein family A (Hsp70) member 14)
- MCM5 (minichromosome maintenance complex component 5)
- MELK (maternal embryonic leucine zipper kinase)
- CDC7 (cell division cycle 7)
- GINS1 (GINS complex subunit 1)
- MCM3 (minichromosome maintenance complex component 3)
- TPD52 (tumor protein D52)
- AQP9 (aquaporin 9)
- GGH (gamma-glutamyl hydrolase)
- DDX39A (DExD-box helicase 39A)
- SLC43A3 (solute carrier family 43 member 3)
- GPM6B (glycoprotein M6B)
- MCM6 (minichromosome maintenance complex component 6)
- RRM2 (ribonucleotide reductase regulatory subunit M2)
- RFC2 (replication factor C subunit 2)
- SCD (stearoyl-CoA desaturase)
- PID1 (phosphotyrosine interaction domain containing 1)
- ABCC5 (ATP binding cassette subfamily C member 5)
- PAICS (phosphoribosylaminoimidazole carboxylase and phosphoribosylaminoimidazolesuccinocarboxamide synthase)
- JCHAIN (joining chain of multimeric IgA and IgM)
- DBF4 (DBF4-CDC7 kinase regulatory subunit)
- P4HA2 (prolyl 4-hydroxylase subunit alpha 2)
- AURKB (aurora kinase B)
- FEN1 (flap structure-specific endonuclease 1)
- RAD51 (RAD51 recombinase)
- PIK3R1 (phosphoinositide-3-kinase regulatory subunit 1)
- NAMPT (nicotinamide phosphoribosyltransferase)
- CYB5A (cytochrome b5 type A)
- CDC25B (cell division cycle 25B)
- YWHAH (tyrosine 3-monooxygenase/tryptophan 5-monooxygenase activation protein eta)
- GGCT (gamma-glutamylcyclotransferase)
- EXO1 (exonuclease 1)
- CENPU (centromere protein U)
- ODC1 (ornithine decarboxylase 1)
- ARL4C (ARF like GTPase 4C)
- RANBP1 (RAN binding protein 1)
- CCNE2 (cyclin E2)
- SNRPA1 (small nuclear ribonucleoprotein polypeptide A')
- RFC5 (replication factor C subunit 5)
- MMP12 (matrix metallopeptidase 12)
- CALML3 (calmodulin like 3)
- S100A9 (S100 calcium binding protein A9)
- CCL20 (C-C motif chemokine ligand 20)
- SNRNP25 (small nuclear ribonucleoprotein U11/U12 subunit 25)
- MCM2 (minichromosome maintenance complex component 2)
- RAD54B (RAD54 homolog B)
- MAPKAPK3 (MAPK activated protein kinase 3)
- RFC4 (replication factor C subunit 4)
- INSIG1 (insulin induced gene 1)
- TYMS (thymidylate synthetase)
- PDSS1 (decaprenyl diphosphate synthase subunit 1)
- MCM7 (minichromosome maintenance complex component 7)
- IL1R2 (interleukin 1 receptor type 2)
- IFI30 (IFI30 lysosomal thiol reductase)
- TNC (tenascin C)
- ASF1B (anti-silencing function 1B histone chaperone)
- CDK2 (cyclin dependent kinase 2)
- MCM4 (minichromosome maintenance complex component 4)
- CDC6 (cell division cycle 6)
- UCHL5 (ubiquitin C-terminal hydrolase L5)
- GINS2 (GINS complex subunit 2)
- TKTL1 (transketolase like 1)
- TFDP1 (transcription factor Dp-1)
